Organism: Homo sapiens
Source: CM4AI KOLF21J CRISPRi Gene Perturbation Atlas, Harmonizome

Up-regulated genes (244):
AXDND1, LIX1, MTMR2, CFAP20, TEKT5, HTR3E, ACKR1, ZNF471, OR11H4, ABCC1, OR1C1, PIP, PPFIA1, OVOL3, HLA-DOB, PSMA1, ALAS2, C1orf162, IL23R, FNBP1L, PSD2, MAGT1, IL1R1, CD177, THEM5,
MYPN, POLQ, LIPM, DTHD1, GDF9, MTTP, MAEL, EPN3, UAP1, TMEM225B, CCL24, LIPA, TFB1M, SCN1A, EFCC1, SHD, ITIH3, SNX4, CXCR5, ARHGAP20, ADAT3, CEP295NL, CDKN1A, IPO7, HNF1B,
BTN1A1, SLC10A6, ADGRE3, NR5A1, LBHD1, ARID2, PCDHGA12, OR52P1, PADI4, ZNF705D, MTMR11, CCDC190, RNF222, LRG1, POLR2I, EGR2, SELPLG, MMP20, KCNJ10, LOC124904542, MYL7, CCDC86, NUCB2, SHISA3, ABCA13,
HBQ1, SRGN, CD34, CARD6, GTF3C4, PYHIN1, TEX12, CDK17, RUNX3, LINGO3, ARL5C, CNTNAP4, CA9, SPSB3, BSX, NRROS, WNT7B, CFP, F13B, PRCD, KRTAP5-11, MTARC1, DUSP7, POLR3F, LYNX1,
SLX1A, WFDC8, CCDC194, SPACA5, SPINK9, UGT2A3, LY6K, ZBTB35, WDR93, DIRAS3, IL7, SEMA3G, PGC, ODF4, CMTM5, CFAP73, MDFIC2, SPA17, MICB, TRAPPC8, XCR1, HES2, BAHCC1, CIMAP2, PNPLA3,
TCEA3, MYOC, SMIM43, NPFFR2, LYVE1, UBE2L5, LY6H, GNLY, ITPRID1, H2BW2, SPACA9, ATP2B3, FAM193B, DSG3, BDKRB1, ADCY4, TREX2, RRAGD, MATCAP2, ROPN1L, LRRC3, TRIM15, EPO, MTA2, RGR,
HSF5, POTEJ, TGM4, PCDHB6, CYLC2, PATL2, GPRASP3, GPR12, RCC1L, OR5A2, LEKR1, OOSP1, FNDC10, RGSL1, MPHOSPH8, GIPC3, GJA4, TCIRG1, CNTFR, DAO, SLC9C2, ANKRD63, CWH43, PELI2, CCDC138,
MAP3K7CL, BIRC7, GUCY2D, LCP2, ERVW-1, MS4A15, KLF1, SYT5, DHX38, SLC22A7, LCN2, GNRH1, PIK3C2G, RNF32, ALOXE3, ALS2CL, SPMAP2L, CFAP47, KCNAB3, BICD1, JCHAIN, IFITM10, NOS3, VWA3A, TBX10,
LTA, XK, HEXIM1, GCOM1, C11orf96, GCM1, OPTC, NDUFS8, PSAPL1, ASAH2, ZNF492, GALNTL5, CDHR5, CAMK2B, ARMC12, APOH, CSGALNACT1, CLCNKA, RUFY4, RNASEL, MST1R, WDR64, EOMES, NUTM2B, TMEM271,
PSMA8, POLRMT, ZPLD1, ELFN1, UPB1, TAS2R30, MEIOB, GNAT2, HGFAC, BEST3, APOA1, NSDHL, CMPK2, TSTD1, SOX18, CLDN5, APOC2, ZNF805, IP6K3

Silenced gene: TMC8
